Set: SA-1455822
Species: Homo sapiens
Database: Enrichr library LINCS L1000 Chem Pert Consensus Sigs
Set type: genes differentially expressed after treatment with a drug or compound
Resource: https://maayanlab.cloud/sigcom-lincs/#/Download

Up-regulated or higher (246):
ACTA1, ADAMTS1, ADD3, ADGRG6, ADH1B, ADIPOQ, ALCAM, ALOX5, AMMECR1, ANKRD46, ANXA3, AREG, ARG2, ARMCX1, ARMCX3, ARMCX6, ASAH1, ATP10D, ATP5ME, ATP6V1G1, AUTS2, BCHE, BEX3, C2CD2, C7,
CALML3, CALML5, CASP2, CASQ2, CCL19, CCND2, CCNE2, CD200, CDC7, CENPU, CFD, CHAC1, CILP, CKM, CLGN, CLIC3, CLIC4, COBLL1, COL14A1, COL6A2, COMMD8, CPA3, CPE, CRCT1, CRISP3,
CSRP3, CST7, CSTA, CXCL12, CYBA, CYCS, DAAM1, DACH1, DBF4, DCK, DCN, DEGS1, DEPTOR, DES, DNMT1, DPT, DSG1, DSG2, DSG3, ECM1, EFR3A, EIF4E, EML1, F2RL1, FABP4,
FCER1A, FHL1, FILIP1L, FIS1, FMO1, FMO2, FMOD, FSTL1, FUT8, G0S2, GALNT14, GAS6, GATA6, GEM, GNAS, GNG11, GPX3, GSPT2, GSTP1, GTPBP8, GUCY1A1, GYG1, HGF, HMG20B, HMGN5,
HNRNPH1, HSPA1A, HSPA4L, HTR2B, IDI1, IFI6, ITM2A, JCHAIN, JMJD6, KLHL41, KLK10, KLK11, KLK12, KLK5, KLK6, KLK7, KLK8, KLRF1, KRT13, KRT14, KRT16, LAMB1, LCN2, LDB3, LDHB,
LSM5, LUM, LY6D, LYZ, MAP7, MATN2, MB, MEIS2, MFAP4, MLF1, MORC4, MRPL34, MSMO1, MSRB2, MTERF3, MXRA7, MYBL1, MYH2, MYL2, MYOZ2, NDUFB8, NDUFC1, NMU, NOC3L, NSDHL,
NUP85, NUTF2, OGN, OLFM4, PAQR3, PARP2, PCP4, PDE10A, PDGFRL, PDLIM3, PDLIM5, PDZRN3, PEG10, PERP, PITX1, PKIA, PLA2G15, PLEKHA5, PLN, POLB, POLE2, POLR3G, PPIB, PPM1B, PPP1R3C,
PRKAR2B, PRPF4, PRUNE2, PSMD10, PXDN, RDH11, REEP1, RET, RGS5, RHCG, RRAGD, RTN1, S100A8, SC5D, SCAND1, SERPINB9, SESN1, SFRP1, SGCE, SGK1, SH3BGRL, SLC6A15, SLURP1, SMPX, SMURF2,
SNX7, SPON2, SPRR1A, SPRR1B, SRD5A1, SRGN, SRPX, STEAP1, STK10, STUB1, SUPV3L1, SYNE1, SYNJ2BP, SYNPO2L, TAC1, TACC3, TAF7, TCEA2, TCEAL9, TCTA, TES, TEX10, TFPI2, TGM1, THAP10,
THAP11, THBS2, TMEM45A, TMT1A, TNNC1, TNNI1, TPPP3, TPSAB1, TPSB2, TSPAN13, TSPAN15, TTN, TUBA3D, TUBGCP3, TYROBP, VCAM1, VRK1, XPNPEP1, XYLT1, ZBTB20, ZFPM2

Down-regulated or lower (248):
SLC26A2 MKNK1 DYNC1I1 TNFAIP2 PGAP3 KRT20 TRIM2 MAN1C1 TXNDC9 CDK12 SHC1 AGR2 LRP4 RXRA HIP1 GLDC SATB2 SERPINA3 MT1H GNS SERPINI1 SDC4 CPD TFCP2L1 CTSZ
DKK4 MUC1 ENTPD3 CCT5 CWC25 AMIGO2 P2RX4 SLC1A3 CP GPI MT1G CAPRIN1 CCL4 MT2A CLEC2B TF SAT1 EIF4G1 CHN1 CDCA4 PLEKHB1 NCOR2 GLUL SELENBP1 SLC34A2
PCGF2 ABCB6 EFNA1 EDN3 RNASE2 TRAF3IP2 NEDD9 MT1F PGC CPM DDAH2 CITED2 LASP1 RAB5C GABARAPL1 INHBB C5 NELL2 GPBP1L1 ARL4A KIT FOLR1 APOH SYBU HP
MTMR11 CLIP2 RNASET2 TOX3 NSMF DHRS9 ACKR3 SDC2 CEACAM6 PIP4K2B ITPKB GADD45B PRKCD MCUR1 SERPINA1 AATF SULT1A1 EPS8 DHRS3 FBN2 GAD1 PSMA1 GRAMD2B ABCG2 SERPIND1
BAG1 KCNJ2 NBPF10 FZD5 RASL11B FGG GRIA1 MUC4 TCIM PCYOX1 CTDSP2 EFHD1 PSMB3 FGB HMOX1 RDX SFTPB SFTPC MT1M TKTL1 RSL1D1 KYNU MMP7 TSPAN6 TOMM20
CHMP2A ACOX2 ACACA DKK1 RUBCNL STX1A AQP1 C4BPA GRB7 GPRC5A ACSL5 CHI3L2 FLNA HSD11B2 COL18A1 ABCC3 NCAN HLA-B AKR1C3 ADM C2 MT1E OLIG2 TREM1 SULT1A2
PIPOX FGA SPINK1 TKT TNFRSF21 TXNIP UXS1 APOC2 RETSAT AQP8 SFTPA2 GANAB SERPING1 STEAP3 POSTN MS4A12 SOD2 HOXB6 MAFB LMO3 KDELR1 SIDT2 SERPINA5 CXADR GBP2
CNR1 HNMT ASS1 MAOB WIF1 MT1X CANX ATP1A1 NQO1 NDNF RBMS1 HP1BP3 SLC7A5 CXCL14 TXN RASSF2 SLC39A14 MT1HL1 AQP4 RCN1 DLX5 KRT7 CFI ITIH2 RPS4Y1
SLC26A3 MED1 HUWE1 ZNF281 CCL18 KCNN4 MSX1 S100P SLC6A8 STAT6 FTH1 CCL8 TP53 FMO5 FABP1 TFPI NINJ1 BSG RPA3 CHST2 TLR4 TGFB1 MET ENC1 SERPINF1
MEX3D RALB WNT5A CALM3 COLEC12 MX2 MAMLD1 EMX2 CD59 CCR1 RGCC GALNT10 NDP MOXD1 FNDC3B ID1 BAG6 IRS2 SOX4 SLC11A1 GFAP TNFSF10 CEACAM1
